# ITGA7

Organism: Homo sapiens
Source: Harmonizome dataset CM4AI KOLF21J CRISPRi Gene Perturbation Atlas
Set type: gene perturbation
Association: gene-gene perturbation associations by differential expression of gene A following perturbation of gene B
Measurement: gene expression by RNA-seq

integrin, alpha 7. The protein encoded by this gene belongs to the integrin alpha chain family. Integrins are heterodimeric integral membrane proteins composed of an alpha chain and a beta chain. They mediate a wide spectrum of cell-cell and cell-matrix interactions, and thus play a role in cell migration, morphologic development, differentiation, and metastasis. This protein functions as a receptor for the basement membrane protein laminin-1. It is mainly expressed in skeletal and cardiac muscles and may be involved in differentiation and migration processes during myogenesis. Defects in this gene are associated with congenital myopathy. Alternatively spliced transcript variants encoding different isoforms have been noted for this gene. [provided by RefSeq, Feb 2009] (NCBI Entrez Gene Database, 3679)

Increased expression (233):
KCNU1, C3AR1, CALHM2, FGR, TNFRSF6B, CALR3, SHCBP1L, ZNF467, HES7, SRPK3, OR2B6, FOXR1, HOPX, CSAG1, CHRM4, PNMA5, HIGD2B, QRFP, AWAT1, HES2, ARL5C, SP9, SMIM41, CSP2, TMEM255A,
GOLGA8K, SMCO3, ASB15, FKBP9, ANKRD26, SRPX2, TMPRSS11F, SLFN11, UGT1A7, TSHB, VCX2, NR1H4, DUXB, ATOH1, CDH5, PEAR1, C8orf48, B3GNT3, CRYGB, MUC20, S100A5, COPZ2, CLEC5A, FABP12, TSGA13,
TMEM72, MS4A15, C1orf141, UNC45B, SLC30A3, SSMEM1, GFAP, VEZF1, GSTM5, B3GNT6, TBX20, LOC114841035, MT4, GBP1, ACER1, SIM1, MLN, PDF, C1QTNF9B, SPMIP1, UGT1A10, EIF2S3B, VSIR, ZNF606-AS1, NOTCH2NLB,
SPMIP3, CFAP97D2, RHEX, LHFPL7, AKR1C8, ACOD1, CCN3, SAG, GATA1, C1QTNF9, GLP2R, SLC45A2, HNF1B, OR11A1, CYP2F1, MAGEB3, PCDHA7, RAB44, OR2L5, OR2L2, GATA5, RNF183, CSF2, IL16, LGSN,
TARM1, C7, ALG10B, CELA2A, ZZZ3, BMP3, OR52N1, CGB7, EHF, PCP2, KAZALD1, TCP11X2, POU6F2, DRD5, URAD, EBLN1, CSTA, SPRN, SMIM22, MORC1, PCDHGB1, FNDC9, FNDC8, ZNF132, CTLA4,
IFITM5, KCNN4, HMGB4, LOXHD1, LMAN1L, GPR149, SERPINB3, REG1A, IL25, ADSL, MOS, OR14J1, CFAP47, ZC3H11D, UTS2B, PTPN20, PRR35, NT5DC4, SIGLEC11, SYNGR4, TRIM29, OR51F2, CCDC83, LRRC74A, MYADML2,
COL22A1, LVRN, ERAP2, TGM3, CCNO, ZC2HC1B, SPNS3, WFDC11, NPR3, CPLX3, PITX2, SLITRK1, IRX5, BANF2, PLGLB2, SCN3A, NUTM2A, MS4A12, TTC13, RELN, VPS26A, MFSD8, TSHZ3, CCT4, CDR2,
AUH, G3BP2, XK, FKBP11, SIT1, DENND2B, AGK, KSR2, CDC42EP2, TMA16, SELENOO, C8orf33, NEK2, EXOSC8, SVIL, PCDHA3, IDO2, TTC23, BTBD10, HNRNPK, COPS7A, ZNF551, CDC42BPB, ADPRH, FBXO8,
APBB1IP, TRPC5OS, KIAA1143, LIN28B, ZNF793, CRNKL1, SPARCL1, SPAG17, HDAC9, EEF2K, EID1, MYOCD, MRC2, RTCA, TAOK1, GCNA, LEP, TMEM139, UCP3, POMC, NME5, AJM1, NASP, RRM2B, AXIN2,
RUBCN, ANXA3, ARL15, SKA3, COX20, EMG1, EBF3, FRMD1

Decreased expression (87):
- PHOX2A (paired like homeobox 2A)
- VSTM1 (V-set and transmembrane domain containing 1)
- FAM43B (family with sequence similarity 43 member B)
- C17orf113 (chromosome 17 open reading frame 113)
- GABRR1 (gamma-aminobutyric acid type A receptor subunit rho1)
- SIX2 (SIX homeobox 2)
- PDE6A (phosphodiesterase 6A)
- PTGER1 (prostaglandin E receptor 1)
- CCL27 (C-C motif chemokine ligand 27)
- ICMT (isoprenylcysteine carboxyl methyltransferase)
- APOB (apolipoprotein B)
- HSPB2 (heat shock protein family B (small) member 2)
- GGN (gametogenetin)
- LRRK2 (leucine rich repeat kinase 2)
- CLDN2 (claudin 2)
- UBE2L5 (ubiquitin conjugating enzyme E2 L5)
- ALDOB (aldolase, fructose-bisphosphate B)
- ADAP1 (ArfGAP with dual PH domains 1)
- MROH5 (maestro heat like repeat family member 5 (gene/pseudogene))
- LCP1 (lymphocyte cytosolic protein 1)
- CCR9 (C-C motif chemokine receptor 9)
- PGC (progastricsin)
- SHC4 (SHC adaptor protein 4)
- HCN2 (hyperpolarization activated cyclic nucleotide gated potassium and sodium channel 2)
- ZNF496 (zinc finger protein 496)
- LRRIQ1 (leucine rich repeats and IQ motif containing 1)
- SHLD3 (shieldin complex subunit 3)
- GRIN2C (glutamate ionotropic receptor NMDA type subunit 2C)
- PCYOX1L (prenylcysteine oxidase 1 like)
- SWT1 (SWT1 RNA endoribonuclease homolog)
- KIF4A (kinesin family member 4A)
- SVOPL (SVOP like)
- PTPN23 (protein tyrosine phosphatase non-receptor type 23)
- SLC5A3 (solute carrier family 5 member 3)
- MCM4 (minichromosome maintenance complex component 4)
- SPC24 (SPC24 component of NDC80 kinetochore complex)
- UTP4 (UTP4 small subunit processome component)
- DTX3 (deltex E3 ubiquitin ligase 3)
- TTLL10 (tubulin tyrosine ligase like 10)
- AGER (advanced glycosylation end-product specific receptor)
- POLR3G (RNA polymerase III subunit G)
- TSEN15 (tRNA splicing endonuclease subunit 15)
- NUTM2E (NUT family member 2E)
- IGF2BP2 (insulin like growth factor 2 mRNA binding protein 2)
- KLHDC3 (kelch domain containing 3)
- ADIPOR1 (adiponectin receptor 1)
- PCDHB9 (protocadherin beta 9)
- ADIRF (adipogenesis regulatory factor)
- APLN (apelin)
- RHOU (ras homolog family member U)
- POU5F2 (POU domain class 5, transcription factor 2)
- ATG2B (autophagy related 2B)
- SEMA3G (semaphorin 3G)
- ADGRL1 (adhesion G protein-coupled receptor L1)
- SYBU (syntabulin)
- C2CD2L (C2CD2 like)
- PHF6 (PHD finger protein 6)
- NSUN5 (NOP2/Sun RNA methyltransferase 5)
- UTP6 (UTP6 small subunit processome component)
- KCNG2 (potassium voltage-gated channel modifier subfamily G member 2)
- CNTFR (ciliary neurotrophic factor receptor)
- OXCT2 (3-oxoacid CoA-transferase 2)
- EIF4ENIF1 (eukaryotic translation initiation factor 4E nuclear import factor 1)
- SLC25A10 (solute carrier family 25 member 10)
- ZBED5 (zinc finger BED-type containing 5)
- ZNF655 (zinc finger protein 655)
- RHOXF1 (Rhox homeobox family member 1)
- ZFP36L2 (ZFP36 like 2 zinc finger CCCH-type)
- ZFYVE27 (zinc finger FYVE-type containing 27)
- NMT2 (N-myristoyltransferase 2)
- NOL4L (nucleolar protein 4 like)
- MOB4 (MOB family member 4, phocein)
- VPS11 (VPS11 core subunit of CORVET and HOPS complexes)
- TEX261 (testis expressed 261)
- TMEM253 (transmembrane protein 253)
- SNX15 (sorting nexin 15)
- OTUD1 (OTU deubiquitinase 1)
- CD200 (CD200 molecule)
- DPYSL4 (dihydropyrimidinase like 4)
- POFUT2 (protein O-fucosyltransferase 2)
- DNAJC24 (DnaJ heat shock protein family (Hsp40) member C24)
- STAMBPL1 (STAM binding protein like 1)
- SLC5A2 (solute carrier family 5 member 2)
- FOXK1 (forkhead box K1)
- MDP1 (magnesium dependent phosphatase 1)
- RALB (RAS like proto-oncogene B)
- NADK2 (NAD kinase 2, mitochondrial)
